Organism: Homo sapiens
Source: Harmonizome dataset Carcinogenome Chemical Perturbation Carcinogenicity Signatures
Set type: small molecule perturbation
Association: gene-small molecule perturbation associations by differential expression of gene following small molecule perturbation
Measurement: gene expression by L1000 assay

Increased expression (74):
- CDPF1 (cysteine rich DPF motif domain containing 1)
- LCN2 (lipocalin 2)
- TIMP2 (TIMP metallopeptidase inhibitor 2)
- CNPY3 (canopy FGF signaling regulator 3)
- KIFBP (kinesin family binding protein)
- NPDC1 (neural proliferation, differentiation and control 1)
- RFNG (RFNG O-fucosylpeptide 3-beta-N-acetylglucosaminyltransferase)
- S100A4 (S100 calcium binding protein A4)
- DYNLT3 (dynein light chain Tctex-type 3)
- IER3 (immediate early response 3)
- FHL2 (four and a half LIM domains 2)
- NOTCH1 (notch receptor 1)
- EDN1 (endothelin 1)
- GLRX (glutaredoxin)
- SCRN1 (secernin 1)
- ACOT9 (acyl-CoA thioesterase 9)
- INPP1 (inositol polyphosphate-1-phosphatase)
- TUBB6 (tubulin beta 6 class V)
- ADAM10 (ADAM metallopeptidase domain 10)
- LGALS8 (galectin 8)
- NUDT9 (nudix hydrolase 9)
- PNKP (polynucleotide kinase 3'-phosphatase)
- IGFBP3 (insulin like growth factor binding protein 3)
- GOLT1B (golgi transport 1B)
- MVP (major vault protein)
- SQOR (sulfide quinone oxidoreductase)
- E2F2 (E2F transcription factor 2)
- P4HA2 (prolyl 4-hydroxylase subunit alpha 2)
- NPC1 (NPC intracellular cholesterol transporter 1)
- KHDC4 (KH domain containing 4, pre-mRNA splicing factor)
- MTHFD2 (methylenetetrahydrofolate dehydrogenase (NADP+ dependent) 2, methenyltetrahydrofolate cyclohydrolase)
- TBP (TATA-box binding protein)
- CXCL2 (C-X-C motif chemokine ligand 2)
- DUSP6 (dual specificity phosphatase 6)
- CARMIL1 (capping protein regulator and myosin 1 linker 1)
- ANO10 (anoctamin 10)
- LRP10 (LDL receptor related protein 10)
- TWF2 (twinfilin actin binding protein 2)
- TRIB1 (tribbles pseudokinase 1)
- CDK7 (cyclin dependent kinase 7)
- VAT1 (vesicle amine transport 1)
- SSBP2 (single stranded DNA binding protein 2)
- PLSCR1 (phospholipid scramblase 1)
- SGCB (sarcoglycan beta)
- CEBPD (CCAAT enhancer binding protein delta)
- MYLK (myosin light chain kinase)
- BNIP3L (BCL2 interacting protein 3 like)
- TGFB1I1 (transforming growth factor beta 1 induced transcript 1)
- HLA-DRA (major histocompatibility complex, class II, DR alpha)
- SLC75A1 (solute carrier family 75 member 1)
- ITFG1 (integrin alpha FG-GAP repeat containing 1)
- ATP6V1E1 (ATPase H+ transporting V1 subunit E1)
- SPAG7 (sperm associated antigen 7)
- AMDHD2 (amidohydrolase domain containing 2)
- GPR183 (G protein-coupled receptor 183)
- GATA2 (GATA binding protein 2)
- KANK3 (KN motif and ankyrin repeat domains 3)
- TERF2IP (TERF2 interacting protein)
- PRAF2 (PRA1 domain family member 2)
- MICALL1 (MICAL like 1)
- CAPZA1 (capping actin protein of muscle Z-line subunit alpha 1)
- SYF2 (SYF2 pre-mRNA splicing factor)
- TPD52L2 (TPD52 like 2)
- ADO (2-aminoethanethiol dioxygenase)
- NANOS3 (nanos C2HC-type zinc finger 3)
- CAVIN2 (caveolae associated protein 2)
- TNFSF10 (TNF superfamily member 10)
- CLPX (caseinolytic mitochondrial matrix peptidase chaperone subunit X)
- FXYD2 (FXYD domain containing ion transport regulator 2)
- CSGALNACT2 (chondroitin sulfate N-acetylgalactosaminyltransferase 2)
- TUBG2 (tubulin gamma 2)
- TIAM1 (TIAM Rac1 associated GEF 1)
- NAA10 (N-alpha-acetyltransferase 10, NatA catalytic subunit)
- IL7R (interleukin 7 receptor)

Decreased expression (126):
ISOC1, FASTKD5, ADI1, NT5DC2, ANKRD10, ZW10, B4GAT1, CDC20, CCNB1, RXYLT1, RPS4Y1, HMGCS1, TOP2A, AURKB, DHX29, POLR2I, CEBPA, TARBP1, PECR, PSRC1, CNDP2, ABCB6, TRAP1, NIT1, RUVBL1,
ST6GALNAC2, NLRP2B, CDK1, CASP3, LDHD, ZNF586, CCNA2, IARS2, PLK1, MELK, INTS3, RPP38, ICAM3, TRIB3, GALE, LSM6, PSME2, SLC37A4, HMGCR, HSPB1, CRELD2, LBR, SLC25A13, ZDHHC6, ATXN2,
PSENEN, DARS2, GFRA3, DDIT4, PCNA, HADH, WDR7, POLE2, GTF2A2, COG4, TOMM70, CSTF3, FKBP4, TBC1D31, OVOL2, PRMT3, HMOX1, KIF11, AGL, RHEB, UQCRFS1, LRFN3, MCM10, NFKBIA, PGRMC1,
ZNF318, PYGL, TMEM147, SLC25A4, KIF4A, BIRC5, PMCH, SAMM50, ASCC3, ITGAE, HMMR, ECH1, NR1I3, PARPBP, CCDC86, C2CD5, CDK4, FIRRM, IDH1, CDKN3, MAP4K4, DIO3, GEMIN6, ELAVL1, KBTBD4,
NUP37, SERTAD3, SNRNP40, FGFR4, TCTN1, ERCC6L, DRC9, PIR, IDE, PSMG1, TMEM177, SPA17, NBPF19, POP5, PIGN, ZNF146, DDX3Y, UBE2C, KIF18B, EGF, TRMT5, MAP7, TFDP1, BCCIP, SLC22A3,
RPAP2

Set: CRCGN013_HEPG2_24H:H20
pyrimethamine 20.3 um perturbation at 24 h in HEPG2 (Carcinogenome)
